Set: Simotinib_HepG2/C3A
Species: Homo sapiens
Database: Harmonizome dataset Tahoe Therapeutics Tahoe 100M Perturbation Atlas
Description: Simotinib perturbation in HepG2/C3A cell line (Tahoe Therapeutics)
Set type: drug perturbation
Association: gene-drug perturbation associations by differential expression of gene following drug perturbation
Measurement: gene expression by RNA-seq

Increased expression (100):
SLC38A2, MT2A, DCBLD2, PLCB1, ERRFI1, AKAP12, IGFBP1, APOB, GPC6, MAML2, ATXN1, MAGI2, GBE1, LRMDA, SPTBN1, EHBP1, FN1, FNDC3B, SAMD4A, APOA2, ITGA2, FRMD5, VCL, RALGAPA2, GMDS,
ZMYND8, SPATS2L, DOCK4, TM4SF1, ASPH, ARHGAP9, TIMP1, VPS54, EPS8, DLC1, LRRTM4, EML4, JMJD1C, KIAA1217, ZBTB20, SNTB1, SLC41A2, OSMR, AHR, ENO1, PLIN2, RPS6KA3, TFPI, FMNL2, SESTD1,
FAT1, ROBO1, AFDN, ITGAV, RPL35A, FHIT, PRELID2, SLC6A14, TGFBR2, ATP10A, PRAG1, ABTB3, PAWR, RUNX1, DST, STK39, NPAS2, PLEKHA1, EXT1, PGK1, SVIL, MTUS1, NHSL1, FAM135A, NRIP1,
ABCA1, RNF19A, MALT1, SOX5, JAG1, CSGALNACT1, FOXP1, MRTFA, DTNA, LRRFIP1, CRLS1, SCN9A, IGF2, SLC38A1, KDM7A, MED13, WDFY2, ELL2, MAPK14, ARFGEF3, LPP, SRGAP1, GPC3, SORL1, FILIP1L

Decreased expression (100):
- C3 (complement C3)
- SERPINA1 (serpin family A member 1)
- HSP90AB1 (heat shock protein 90 alpha family class B member 1)
- SERPINE1 (serpin family E member 1)
- EIF3A (eukaryotic translation initiation factor 3 subunit A)
- NDRG1 (N-myc downstream regulated 1)
- GAPDH (glyceraldehyde-3-phosphate dehydrogenase)
- P4HA1 (prolyl 4-hydroxylase subunit alpha 1)
- RPS2 (ribosomal protein S2)
- VEGFA (vascular endothelial growth factor A)
- EEF2 (eukaryotic translation elongation factor 2)
- FTH1 (ferritin heavy chain 1)
- GOLGA4 (golgin A4)
- LYZ (lysozyme)
- LOC112694756 (uncharaterized LOC112694756)
- VMP1 (vacuole membrane protein 1)
- TF (transferrin)
- SDC4 (syndecan 4)
- P4HB (prolyl 4-hydroxylase subunit beta)
- CALM2 (calmodulin 2)
- ANKRD1 (ankyrin repeat domain 1)
- YBX1 (Y-box binding protein 1)
- RPL3 (ribosomal protein L3)
- SOD2 (superoxide dismutase 2)
- MLLT10 (MLLT10 histone lysine methyltransferase DOT1L cofactor)
- DNAJC1 (DnaJ heat shock protein family (Hsp40) member C1)
- PPIG (peptidylprolyl isomerase G)
- RPS12 (ribosomal protein S12)
- NFKBIA (NFKB inhibitor alpha)
- FTL (ferritin light chain)
- SCD (stearoyl-CoA desaturase)
- RYBP (RING1 and YY1 binding protein)
- RBM39 (RNA binding motif protein 39)
- ZNF609 (zinc finger protein 609)
- WDR45B (WD repeat domain 45B)
- BCLAF1 (BCL2 associated transcription factor 1)
- UBC (ubiquitin C)
- ASH1L (ASH1 like histone lysine methyltransferase)
- RBM25 (RNA binding motif protein 25)
- ERO1A (endoplasmic reticulum oxidoreductase 1 alpha)
- NAMPT (nicotinamide phosphoribosyltransferase)
- BRD4 (bromodomain containing 4)
- ZSWIM6 (zinc finger SWIM-type containing 6)
- HMGCS1 (3-hydroxy-3-methylglutaryl-CoA synthase 1)
- NCOR2 (nuclear receptor corepressor 2)
- USP3 (ubiquitin specific peptidase 3)
- MAP4 (microtubule associated protein 4)
- ICAM1 (intercellular adhesion molecule 1)
- HSP90AA1 (heat shock protein 90 alpha family class A member 1)
- ANKHD1 (ankyrin repeat and KH domain containing 1)
- JUN (Jun proto-oncogene, AP-1 transcription factor subunit)
- PRPF40A (pre-mRNA processing factor 40A)
- CTNNA1 (catenin alpha 1)
- EEF1G (eukaryotic translation elongation factor 1 gamma)
- GSPT1 (G1 to S phase transition 1)
- FCHSD2 (FCH and double SH3 domains 2)
- NCOA1 (nuclear receptor coactivator 1)
- CLIP2 (CAP-Gly domain containing linker protein 2)
- CAMTA1 (calmodulin binding transcription activator 1)
- SEPTIN9 (septin 9)
- GPBP1 (GC-rich promoter binding protein 1)
- ZNF207 (zinc finger protein 207)
- SFTPA2 (surfactant protein A2)
- CTSD (cathepsin D)
- AKAP9 (A-kinase anchoring protein 9)
- NRDC (nardilysin convertase)
- H1-0 (H1.0 linker histone)
- OGA (O-GlcNAcase)
- NUP58 (nucleoporin 58)
- ZFAND3 (zinc finger AN1-type containing 3)
- PEG10 (paternally expressed 10)
- WASF2 (WASP family member 2)
- FOXK2 (forkhead box K2)
- ECE1 (endothelin converting enzyme 1)
- RPS14 (ribosomal protein S14)
- RAB3GAP1 (RAB3 GTPase activating protein catalytic subunit 1)
- ARIH1 (ariadne RBR E3 ubiquitin protein ligase 1)
- FXR1 (FMR1 autosomal homolog 1)
- BTAF1 (B-TFIID TATA-box binding protein associated factor 1)
- IPO7 (importin 7)
- HSP90B1 (heat shock protein 90 beta family member 1)
- PTGES3 (prostaglandin E synthase 3)
- PAN3 (poly(A) specific ribonuclease subunit PAN3)
- UBR3 (ubiquitin protein ligase E3 component n-recognin 3)
- C6orf62 (chromosome 6 open reading frame 62)
- TNIP1 (TNFAIP3 interacting protein 1)
- CLIC4 (CLIC family member 4)
- ANKRD11 (ankyrin repeat domain 11)
- NFATC3 (nuclear factor of activated T cells 3)
- FOSB (FosB proto-oncogene, AP-1 transcription factor subunit)
- KTN1 (kinectin 1)
- PPP1CB (protein phosphatase 1 catalytic subunit beta)
- TBC1D22A (TBC1 domain family member 22A)
- CYB5R3 (cytochrome b5 reductase 3)
- RPS3 (ribosomal protein S3)
- PHKB (phosphorylase kinase regulatory subunit beta)
- BPIFB2 (BPI fold containing family B member 2)
- USP34 (ubiquitin specific peptidase 34)
- NBEAL1 (neurobeachin like 1)
- DSCAM (DS cell adhesion molecule)
